MCF7 MC1568 100NM 24H
Homo sapiens, Enrichr library Sciplex Drug Perturbation Signatures 2025

Set type: genes differentially expressed after treatment with a drug or compound
Resource: https://jaspar.elixir.no/

Up-regulated or higher (500):
SMARCA4, ERBB3, PDZRN3, SLC3A2, RAB14, SELENOT, HEATR6, AK3, NAA15, COX8A, ILRUN, CCT5, STMN1, CNOT4, CTSD, CHD6, XRN1, TFF1, C2CD3, ASPH, KDM4B, RYBP, CUX1, PLEKHA6, SPTBN2,
ZMYM4, BCAR3, PACS1, ESYT1, NOCT, KIAA0513, TNK2, NDUFB10, PLEC, NQO1, SIN3A, IFI6, CCNB1, HNRNPC, PHC3, PRDX2, KRT18, PROC, ZNF43, KRCC1, CLU, VPS28, PKM, GALNT6, RNFT2,
SFMBT2, ESYT2, FUT8, TCF3, BUD23, INSIG1, COPA, CAMK2N1, AP2S1, KRT19, ATP11A, SCLT1, EFCAB14, ELOF1, EIF5AL1, USP32, YWHAG, MYO9B, MBTD1, EDC3, RNF139, MAP4, FGF12, CEP97, TMF1,
IFRD1, ZHX3, SF3B2, JPT1, GATAD2B, ECHDC2, BLVRB, KLF3, RBMX, CELSR1, DCLK1, WDR20, KDM2A, AHCYL2, ELP4, CDC73, ABHD11, TPD52, AKAP9, PARD3, FBH1, OGDH, SEC24B, KANSL1L, APTX,
ATP6V1H, IDH3G, ZNF346, GTSE1, SULF1, ABHD18, PUM1, OFD1, DMWD, CPEB3, H2BC5, APPBP2, CEP192, XPR1, FDPS, LARGE1, GNA13, ATXN1, MCMBP, HNRNPM, TMEM178B, STC1, STARD10, SEC24C, EIF4G3,
LATS1, FXR1, MYB, ANKS1B, TLE5, OTUD7B, AGR2, VPS50, RPL35, CKAP5, TESK2, RCOR1, IREB2, GNPTAB, CD9, UGCG, HSPBP1, VSIG10, RPLP0, CDC42EP4, HOOK2, PHF3, QRSL1, CNIH1, FAM120C,
PLXND1, STAT6, CPT1A, CEP350, NHERF1, GSK3B, MARCHF1, RAB11FIP3, PHKB, PTBP2, CCSER1, NDUFV3, CKS2, SLC37A1, AHCTF1, ZFHX3, ZDHHC6, ISG20L2, OGFOD3, KRT8, ALCAM, AAK1, ACOT7, STK40, CD44,
DIP2B, COL18A1, PRKG1, IRS1, RGL2, MPP2, PNISR, IFI27, PLOD1, ZXDC, GRTP1, CELSR2, ATOSA, KANTR, PGR, GTF2F2, TMEM59, MMAB, KANK2, UBA6, SKIC3, KMT2E, ABCC1, ATP5F1E, FAM193A,
PPP1R13B, NOL9, XIAP, CCDC142, S100A14, DRAM1, MIB1, ASPM, ADAMTS9, LGALS3, RERG, ZFAND3, VKORC1L1, UBE2G2, ACYP2, MCL1, ZFYVE16, USP40, SCARB1, VPS51, PIP5K1A, MYL12A, GPBP1L1, POLA2, ADGRV1,
DAG1, USP53, SYTL4, RRM2B, TACSTD2, BRWD3, IGFBP4, APOLD1, EMCN, BASP1, CENPB, RPL15, SCAPER, TALDO1, MARK3, ITFG1, INTS8, PIAS1, NBPF1, RTN3, NECTIN2, TBC1D9B, GAN, RPS15, SSR4,
CDC27, ERC2, CALCR, GNAQ, PKIA, SGCG, HSP90AB1, ABL1, ENPEP, DNM1, MAST4, PRKCI, PURB, PDCD4, ZZEF1, LAPTM4A, MDM2, PTP4A1, GLG1, CASZ1, IGFBP5, BLTP2, FGF13, YME1L1, ARMH3,
FZR1, UBQLN1, TIMP1, ARPC4-TTLL3, ALDH18A1, SLC39A11, RPS25, SSH2, QPCTL, ERBB4, GREB1L, SMG1, PPP3CA, PCGF2, GTF2I, WIPF1, SDK1, SRPK1, EEIG1, NFE2L2, TBX2, COL4A5, PTPRF, OGT, GGCX,
ZNF592, MCM3AP, TMEM131L, MARK4, CDC25C, SLC31A1, SFTPA2, RPLP1, VIRMA, TADA3, ATF7IP2, UBR4, TEAD1, FNBP4, R3HDM2, TPM1, ZCCHC8, PSMB5, TUBA1C, ACBD5, SUMO1, GATA3, PREPL, SRPRB, FAM13B,
TUBB4B, SHOC2, VAV3, PTPN4, RPS11, FLNB, UGDH, THSD4, BCL2L1, DAD1, THEM6, TMEM184B, LBR, SFXN2, SNF8, RNASE12, QRICH1, RAP1GDS1, LAMTOR1, MAZ, SMAD3, CEP128, TUBD1, LPP, SETD7,
SMC4, PRDM10, KPNA2, TRIM37, PPP6R3, ATXN2, FBXW11, ANKIB1, RNF169, HNRNPH1, LLGL2, STIP1, SSBP3, ASXL1, TBL1XR1, PSMF1, PRKD2, RASSF3, BRPF3, PCMTD1, ZNF281, ZSCAN5A, MUSK, RPS5, KIF5B,
SCFD1, MBOAT7, NDUFS8, TOP6BL, STC2, USP13, PPM1D, IER3, PSME4, OPHN1, COX6C, GFPT1, REV3L, RTN4, PGP, MAP3K3, RAPGEF1, TMEM150C, RPL22, TRIM56, RPS6KB1, LGALS12, ACVR2A, PTPN12, COPE,
DTD1, RHOB, ARHGEF7, BCAS3, SON, SLC30A5, NUCB1, BMPR1A, ZDHHC24, EML5, RAD9A, BIRC6, FRS2, AFTPH, TRPS1, DFFA, MSI2, COG7, NEDD8, CEP135, MKNK2, TRIP4, UBXN2A, PRPF8, STX8,
SBNO1, SCD, PDE8A, SRPK2, NCOR2, MGA, CCDC93, PPP1R7, SLC25A25, FKBP3, ZBTB4, NUSAP1, CDC42BPA, TRIP12, VRK3, UBN2, SFXN5, USP37, SH3RF1, NFAT5, TPX2, ADRM1, PMEPA1, KMT2A, YY1,
HSPB1, SEC31A, JADE3, POLR3H, MYH14, KIF20B, ZNF652, NAV3, GRHL2, TRIQK, CLDN3, UBC, GATAD2A, TSPAN15, ACSF3, SLC39A6, MAP2K5, ATP1A4, GGH, NUFIP2, MUC1, CAP1, MCF2L, DHCR7, PHACTR2,
GOPC, TOP2A, SRFBP1, ARHGAP24, CPSF7, KIAA2013, YIPF4, UBP1, ZNF367, DNMBP, SEC61G, SPIDR, ZNF804B, GOLPH3L, PSMC3, FREM2, AFF1, TTC28, ADRA2C, CNKSR3, PSPH, CSDE1, RERE, PIGX, ANK3

Down-regulated or lower (500):
LY6E, AKAP10, UNK, LRP10, VPS45, PAAF1, POTEF, RPL32, SERINC3, EHMT2, DENR, RSF1, TUBB, TET3, KIAA1671, MACF1, PAWR, KNOP1, VPS13B, GPS1, BTAF1, HNRNPD, MYO10, BMP7, VEZT,
SLC22A23, FARSB, GREB1, MTDH, SUMF2, SEPTIN6, PPIP5K2, WDR26, DOCK1, XPO1, AGO2, RPL37, JARID2, LCMT1, RFWD3, DDX27, FERMT2, HIVEP3, MGMT, TAX1BP1, CUEDC1, ABCC3, CHCHD3, ASH1L, MICU1,
JUP, ADGRG6, PABPC1, RAB31, CAPZA1, PHB2, SELENOI, FMN1, ENO1, ECHDC1, DST, UNC45A, ESR1, GRN, NR2F2, DTNA, AIG1, SIPA1L1, EML2, CADM1, MYCBP2, CHD4, NRP1, PPIA, SHANK2,
LRIF1, CCDC47, WDFY3, SLC35E1, NETO2, TBL1X, ZMYND11, TRIM33, HEXA, NEDD4, XRCC5, STK24, YWHAB, SET, UBE2E2, NPDC1, ASAP1, ADISSP, TRA2A, RALGAPA2, VPS72, CSNK1A1, EIF3H, RPS6KA5, SYTL2,
RPL26, UTRN, FAF1, FARP2, EIF4B, DCAF10, PSMD12, CAPRIN1, SIPA1L3, UACA, VDAC2, CC2D1A, FCHSD2, UBB, CNOT2, COG5, ZCCHC7, SRRM2, NOS1AP, RPL23, DICER1, H1-10, WDR12, CCNY, BICD1,
NEO1, SMURF2, HNRNPAB, HIF1A, UBE2E1, REEP5, AEBP2, GNA14, DAAM1, TMPRSS4, ARIH1, HMCN1, TENM3, ZNF292, DCAF1, PCBP2, SACK1H, TPI1, PPP1R12A, UBE3C, MAP3K2, PBX1, EMSY, NMD3, PTPN21,
CHD1L, RPS13, PLEKHB2, NCS1, SLC25A21, ERC1, SPTSSB, DSPP, GADD45GIP1, ARHGAP5, PTMA, RPS6, NUP107, TJP1, SIVA1, GABPB2, ATP2B1, CTNNA1, LRP11, FASN, PRKDC, TCF12, TMEM64, SLC25A5, DNAJC1,
ARMC9, PATJ, HIPK2, AKT1, IQANK1, PRKRIP1, OPA3, RABL6, HERC1, SFI1, PPP2R3A, PDIA3, EEF2, EML4, TPD52L1, SMARCC2, DDX49, ADCY9, PKP4, HSPA5, BCL9L, SECISBP2L, PFKL, TUBA1B, FOXK1,
NSMCE2, RBBP8, PYGB, SNX1, CST3, DPY19L4, TAC4, ADCY1, CHD9, SMIM14, ZFP90, EVL, RREB1, ACTG1, CALM1, HDLBP, P4HA1, NEK7, PFN1, RPS21, MACROD1, SNRNP200, TMEM164, FAM133B, POLA1,
COA1, PIK3R1, MCU, SAP130, ARHGEF3, RPS4X, MTSS1, TPT1, RPN2, SUPT16H, TBC1D5, VPS35, WDR5, CAPN1, EXT1, RPL35A, TGFB2, ANKRD50, TCF20, CXXC5, NEBL, ACTN4, MYBL1, SNX5, ATF6,
NUMB, SDAD1, GBE1, ATXN3, ZMYM2, IDH2, GPBP1, BAG1, DDHD1, RPS29, MAPK1IP1L, LDLRAD3, RBM39, TMTC2, ITGAV, HACD2, ZBTB10, RPL36, AP1S3, RPS2, SHISA9, PKN2, TRAF3, SMIM44, APBB2,
RPL23A, RPL39, HECTD4, EZH2, ECE1, CYRIB, NHS, PPM1H, XPO6, CREBBP, EIF4G1, RMDN3, PIGL, RPL7, SLC9A8, NCKAP5, TANC1, H3-3B, SHTN1, HIP1, IMMT, DNAJC5, RRP36, UBR2, NRCAM,
PTK2, EZR, ATAD2, DDX5, QTMAN, RHOBTB3, POLR1A, RMP64, MKI67, G2E3, ATP8A2, NAALADL2, TNRC6C, TRIP6, DMTF1, DCAF5, IMMP2L, CRABP2, BRD2, BMPR2, RPL37A, ZNF217, MTMR14, ZC3HAV1, MKLN1,
TARBP1, TET2, TPM4, ACBD6, WASHC5, SMARCC1, PRLR, HUWE1, APOD, SENP6, ANKRD12, TMED10, FANCA, IGF1R, HEBP2, PARD6B, SND1, SLCO3A1, CSE1L, TCF7L2, CCND1, SVIL, TBC1D30, RPS15A, MAN2A1,
HERC4, REST, NCOA3, TMBIM6, SCUBE2, LCOR, AK7, RPS6KA3, INPP4B, UBL3, MAP4K4, DNAJC2, ATRNL1, CDK19, FIGN, ILF3, IGSF3, VCP, TAPBP, ANKRD23, KTN1, ARPC2, TBK1, PIK3C2B, DLG5,
SLC4A10, CFDP1, DOP1B, YAF2, CTNND2, HERC2, MRTFB, WWC1, RPL30, MED13L, PSMB1, HSP90B1, PTEN, PSMA5, GTF2IRD2B, HMGN1, VWA8, REEP3, NOP53, APP, MREG, SPG11, RPS18, BPTF, NIPAL2,
KIDINS220, VPS13A, PPP2R5E, SRSF4, PLXDC2, NECAB1, LOXL2, RNF216, MYO1E, GPRC5A, SLC6A14, PTPRK, DCP2, CA4, DYNC1H1, UBA3, UBR1, MAST2, ZKSCAN1, CDC42SE2, RNF13, DDX17, PPP1R21, FXYD3, STAU2,
TRA2B, MYBL2, DSCAM, ANKRD28, NAP1L1, CHEK2, PKIB, HECTD1, UBE2G1, AKAP8L, NCOA2, UBTF, HNRNPA2B1, PRELID1, SPSB1, PTPN1, GOLGA4, TLK1, RPRD2, ARHGAP35, EPCAM, ZFAND6, LRCH3, TMSB10, PHTF1,
PIK3CA, TRIP11, ENOSF1, RC3H1, ROCK2, GFRA1, TMPO, ACTR2, AK1, AP2M1, VCL, MYO5A, TANC2, TMED8, EIF3B, PIEZO1, JMJD1C, EPC2, BMERB1, ARHGAP11B, TMCC1, PPM1G, AREG, ACACA, SELENBP1,
ANXA2, FOXP1, PRICKLE2, SEC11A, NUP153, PPP4R1, ARID5B, TOP1, RPL36A, CSNK1G1, ECPAS, GDI2, RPL12, TSC22D1, SPINT2, SULF2, SMURF1, ADGRL1, THOC2, WWP2, TIAM1, RPL6, DIAPH1, SEMA3C, MAP3K20
